Organism: Mus musculus
Source: Enrichr library RNAseq Automatic GEO Signatures Mouse
Set type: genes differentially expressed between conditions of a GEO RNA-seq study

Up-regulated or higher (250):
Nrk, Atrnl1, Spire1, Clip1, Zmiz1, Tgfb1i1, Jak3, Serpine2, Srarp, Rin3, Ror1, Sash1, Klhl2, Tcim, Gimap5, Prkch, Lao1, Psd2, Ifi206, Nptx1, Myh9, Hsd17b2, Ca3, Serpina3h, Atp10d,
Frmd4a, Jdp2, Zan, Nlrc5, Sik1, Oasl1, Gcnt2, Plec, Klf4, Vcam1, Mgat2, Paqr5, Klf10, Kctd11, Peli1, Ddx3y, Ier5, Prr23a4, Fam131b, Nell2, Cyyr1, Nos3, Mal, Midn, St6gal1,
Has2, Fzd1, Sorbs1, Cmip, Jph2, Runx1, Uty, Sh3pxd2a, Ier2, Etv6, Aldh1a3, Gm12250, Irgm2, Hsph1, Sh2b3, Zbtb16, Robo3, Acer2, Aqp1, Rasd1, Gm6750, Btg1, Pprc1, Eml1, Septin9,
Apln, Ryr2, Ccn2, Ccn4, H2-Q6, Trim30a, Gm15542, Nes, Nfkb1, Fgfr3, Serpina3g, Frrs1l, Slfn2, Trim30d, Tmod3, Iigp1c, Cdkn1a, Stk17b, Pde8a, Heca, Ttll7, Sele, Cd93, Slc52a3, Slc6a2,
Rasip1, Fst, Efnb1, Gm45234, Fndc1, Med13l, H3f3c, Entpd1, Plagl1, Itgb3, Gm12191, Cttnbp2nl, Dclk1, Fam107a, Gbp5, Rspo3, Mideas, Itpripl2, Rerg, Fndc3c1, Brinp1, Ddi2, Ephb1, Mall, Kdm5d,
Skil, Ceacam1, Notch4, Tgtp2, Kank3, Phox2a, Stc1, Helz2, Zfp781b, Gm13889, Jag2, Fos, Kcnj8, Hgf, Net1, Ptpn12, Plpp1, Clic4, Rps6ka3, Pcdhgc5, Slc7a1, Cpm, Insr, Abl2, Serinc3,
Gbp9, Col12a1, Arrdc3, Ramp3, Slc4a7, Lrrc32, Ehd2, Pak3, Tlr4, Pde7b, Spred1, Zfp36, Egr1, Etf1, Rnf213, Alpl, S1pr1, Pck1, Kif5b, Tsc22d3, Cidec, Plxna2, Icosl, Tarm1, Prkx,
Plekhs1, Fkbp5, Igtp, Epha2, CT868723.1, Adgrg1, St6galnac1, Cyth3, Jak2, Sema7a, Arid5b, Esam, Arc, Dusp5, Gna13, Peak1, Dusp1, Fmnl2, Ankrd28, Gm13461, Shank3, Parp14, Mdga1, Cyp2e1, Btg2,
Tead4, Bzw2, Cmah, Klf2, Rapgef5, Gzmk, Nr4a1, Map4k4, Nostrin, Rai14, Sell, H2-Q7, Tpbg, Irx4, Lrrc8c, Wnt9b, Inpp5d, Scd1, Urb1, Kdm7a, Vcl, Acsm1, Mcm6, Adam1b, Tap1,
Ifi202b, Zcchc14, Cx3cl1, Nyap2, Ppp1r3c, Dcbld2, Ptprt, B3gnt5, Dnah10, Ereg, GM20499, Dpysl3, Tmod2, Tcf23, Iigp1, Angpt4, Fosl2, Ncoa4-ps, Gbp4, Samhd1, Clcf1, Avl9, Tsr1, Cers6, Galnt18

Down-regulated or lower (250):
Reln, Zfp365, Mab21l2, Ndufa12-ps, Kpna2rt, Tmt1a, Sat2, Dnajc30, Fam169a, Thnsl2, Mcee, Card11, Rps8-ps1, Gpr180, Gm5089, Cox6a2, Gask1a, Cpa3, Gabrq, Rps12l1, Fxyd6, Cyp2f2, Rpl30-ps3, Lrrtm1, Anapc13,
Tceal6, Cobl, Blvrb, Eci1, Fhdc1, Rgma, Angptl7, Adgb, Fzd2, Cldn19, Htra3, Oxtr, Igf1, Matn3, Zic1, Agtr2, Gpr68, Nxpe2, Blnk, Esrrg, Tgm1, Kcnab1, Ckmt1, Grid1, Rab27b,
Mndal, Gstm1, Cadm1, Selenbp1, Gm5617, Trim9, Ca11, Elfn1, Slc4a4, Vegfd, Ly9, Sned1, Gm7694, Cckar, Zbtb8b, Osr1, Crhbp, Clec3b, Cntn1, Pde1a, Ifi203-ps, Tbx20, Srcin1, Lgr5, Rasef,
Kcnip4, Hmx1, Pax6, Upk3b, Optc, Dio3, Sqle, Col4a5, Fam117a, Ndufa6, Slco1c1, Grcc10, Adamts16, Ltbp1, Etfb, Best2, Islr, Cdh20, Ttc38, Amph, Gm43712, Spag5, Six5, Dhrs1, Lrrc4c,
Cit, Rpl19-ps11, Alas1, Slc26a4, Inmt, Nol3, Rpl30-ps10, C1qtnf2, Slc16a12, Sod3, Atp1a2, Wfikkn2, Tnr, Zic4, S100a1, Sptb, Tbx22, Trnp1, Pdk1, Popdc1, Gm13464, Ptgdr, Unc93b1, Cirbp, Mrpl58,
Slc35g1, Col4a6, Rps23rg1, Npsr1, Slc7a8, Ackr4, Ndufv3, Rps4l, Lpl, Col2a1, Fam241b, Gpr165, Dtd1, Rax, Pycard, Stac, Derl3, Grin2b, Lrrn1, Dipk1b, Fxyd2, Cbr1, Kcnj3, Ms4a7, Prr5l,
Col9a1, Gm10036, Zfp784, Col9a2, Niban1, Klhl14, Cdh22, Jam3, H2ac5-ps, Rap1gap, BC002163, Cma1, Zic2, Copz2, Rarb, Ppp1r1a, Gm15568, Cdon, Tnfsf12, Gpr162, Gstt2, Wnt16, Notum, Chrnb4, Slc38a8,
Fndc10, Xkr4, Folh1, Pcp4, Kcnk1, Myl4, Ism2, Otx1, B3gnt9, Gm8730, Tceal3, Igfn1, Adra2a, Esm1, Bmyc, Gm6133, Gstt1, Kcnk2, Acot13, H2ac19, Hvcn1, Gm14586, Mogat2, Sp110, Trpm1,
Ppdpf, Synpr, Lamtor3l, Clybl, Gm5619, Sp140, Slc24a3, Podxl2, Rai2, Tacr1, Atp5mc2, Megf11, Aplp1, Astn2, Phyh, Kdf1, Bex3, Pld5, Cacng4, Wnt9a, Foxi3, Styxl2, Cngb3, Serpine3, Gsta3,
Sema5b, Lypd6, F5, Cdc42ep5, Prkcb, Rab3il1, Ascl1, Gdf3, Anpep, Aldoc, Sdhaf1, Foxd1, Tmem150c, Kctd4, Htr3a, Egln3, Cited4, Tpsb2, Rpl27-ps3, Vps25, Gpr153, Npvf, Tmem200c, Dync1i1, Sntg1

Gene list: Souble Rpe Cryba1 Cko GSE136280 1
Study: GSE136280
